Organism: Homo sapiens
Source: Harmonizome dataset Tahoe Therapeutics Tahoe 100M Perturbation Atlas
Set type: drug perturbation
Association: gene-drug perturbation associations by differential expression of gene following drug perturbation
Measurement: gene expression by RNA-seq

Increased expression (100):
AKAP12, HSP90AB1, ITPR2, ERRFI1, ERO1A, TPM3, KCNMA1, ZCCHC7, MDGA2, EEF1A1, MCL1, SLC2A3, ENO1, KTN1, AGAP1, PCBP2, AFF3, FMNL2, SCD, GBE1, ATXN1, EEF2, PRELID2, PRKCE, PDE4D,
MACF1, BNIP3L, HSPA9, DSPP, CHD1L, GOLGB1, RERE, TANC2, WWOX, RPL37, MBD5, RABGAP1L, P4HA1, RSF1, HSP90B1, DOCK5, RAB6A, PYGL, CTNNA1, CANX, PKM, FAM13A, MGAT5, HNRNPA3, SNRNP200,
EEF1G, THSD4, PLOD2, HNRNPA1, SHANK2, KRT18, SF3B1, TRIM9, PDIA3, KDM4C, EPAS1, PPFIBP1, PDIA6, DST, PARD3, RPL3, YBX1, KIRREL1, RBPJ, ERBIN, DOCK7, TLN1, P4HB, AKAP9, COPA,
SHC1, KDM5B, SOS2, DYNC1H1, EGFR, RPL4, VMP1, DENND5B, ASPH, FAM168A, DIAPH2, PFKP, TPM2, POTEF, TLK1, FOSL2, MXI1, NDRG1, KRT8, DNAJC5, CCT3, ZNF148, UBE2H, HYOU1, GIGYF2

Decreased expression (100):
TFPI2, TMSB10, TXNRD1, EGR1, PTMA, STAT1, YBX3, MKI67, NABP1, TOP2A, PABPC1, CALM2, ELL2, SLC38A2, PHLDB2, KPNA4, MYL12B, HERC4, GAPDH, VCL, RRM2, ATP1B3, OSMR, KLF6, SPRED2,
ARL6IP1, DDX5, MT2A, SMURF2, NIPBL, ASPM, KPNB1, SMC4, ZNFX1, NAP1L1, CAPZA1, FUS, TPT1, WSB1, WNT2B, ATF6, PRRC2C, MARCHF4, RAB7A, RBM25, DOCK3, NCAPD2, CDK17, MYL12A, CALD1,
TRIP12, PRKDC, DIAPH3, RPL12, PTPN12, STK4, ZC3HAV1, FBXO11, TPX2, SRGAP1, TPI1, CRK, RPS21, CSE1L, ADGRG6, MARCHF6, CAP1, PLSCR1, TM4SF1, RPL35A, HP1BP3, PNPT1, CDK12, GNB1, HNRNPA2B1,
NFE2L2, ACTG1, CENPF, MIS18BP1, RIGI, RPL19, EXT1, NUCKS1, CLIP1, KLF7, HNRNPH1, SCLT1, TAS2R14, PHIP, RBBP6, KIAA1328, ANLN, RAD21, TUBA1B, EIF4A1, E2F3, RHEB, RPL23, VIM, SGO2

Gene set: Resveratrol_NCI-H23
Resveratrol perturbation in NCI-H23 cell line (Tahoe Therapeutics)
